Organism: Mus musculus (genes given as human orthologs)
Source: Harmonizome dataset GEO Signatures of Differentially Expressed Genes for Gene Perturbations
Set type: gene perturbation
Association: gene-gene associations by differential expression of gene A following perturbation of gene B
Measurement: gene expression by microarray

Increased expression (247):
FBXO46, HARS1, IRS1, CD274, DDX4, PDCD1, S1PR3, ZMYND12, NHLRC2, MOXD1, SOHLH1, DDHD2, ASTE1, PHOX2A, STAP2, LMAN1L, PIGO, PUS10, PCDHB14, SPIC, SLFN12L, SULT2B1, PHF24, ACTL6A, GUCD1,
DCTN6, IRF1, POLQ, SHCBP1, PNMA1, TNFRSF12A, ADAMTS18, SLC35D3, VRTN, SPAG17, LMAN2L, GPR75, GRHL1, BPIFC, CATSPERZ, DAPL1, CRISP2, TRAF3IP3, ABCD1, CGREF1, CD180, FIZ1, ABHD13, BCAM, ATP2A2,
CEBPB, KDELR3, TOE1, CST7, HSPA5, CDCP1, SNTB1, MS4A3, SLC17A3, ATP23, TRIAP1, APAF1, ADAMTS19, SCP2D1, LPAR3, UHRF1, UFD1, MRPL1, CORO6, GARS1, CDH1, FBF1, GATD1, ARHGAP22, TARS3,
MELK, NKAPL, LOXL3, DCDC2C, ADSL, ANKRD29, TMEM215, C1QTNF9B, IZUMO4, SF3B1, TFF2, IGF2BP1, TMEM150B, DUSP4, LRRC8E, IFIT2, ZWILCH, DENND2A, HSBP1L1, CAPZA3, REEP3, SLC66A3, SCUBE3, EXOC3L4, DNAH1,
NSF, OLFM2, FLJ22184, STAG3, CSN3, NEU3, CACNA1B, TUBB2B, LYG1, PLPP4, INTS2, IGF2, RNF145, TEX22, GLB1, NXPH2, EGFL6, AK4, NOP9, KYAT3, TIGD2, PDCD2L, SMC2, IQSEC1, KITLG,
LTB, CASKIN2, CDC50A, SV2A, MMGT1, PKP4, CST6, NINL, PDS5B, MRPL45, DEFB119, OR4E2, TAF9, FGFR1OP2, NXF3, BEND7, TNRC6A, SLC61A1, RBM3, B3GNT9, ENKD1, SMARCA2, UBE2G1, STK32A, ZNF2,
USP12, EIF2B3, SERINC2, TSPAN8, OVOL1, SELENOV, PREB, CCDC157, ABRAXAS1, IFT54, GXYLT2, PDE6G, PJA1, ADGRB2, CYB5R4, REG1B, AHI1, EEF1AKMT2, MKRN3, SPACA1, AIM2, UMODL1, CDKN2B, AKR1C3, PSAT1,
SLC25A41, CENPQ, SSR3, SNAP25, MBD4, POU4F2, ZNF408, KRT27, HS2ST1, TNFRSF13B, CPSF6, CARNS1, THSD4, MST1R, SMCO2, VEPH1, FHL3, RSKR, CIB3, PASK, SEZ6, MMP20, TUBB4A, OTX2, CDKN1A,
PRX, POMC, GLIS3, DUSP5, CXCL17, CAPN7, ATP4B, NKX2-2, MFSD6L, DLK2, DOC2A, DIAPH3, SLAMF9, ADCY5, HOXD4, AURKB, ADGB, MEP1B, DOHH, VIP, CDK5R1, PSMB2, AP3M1, IL5RA, CDC45,
CACNA1C, NID1, PNLIPRP2, SESTD1, CHID1, PPP1R14D, AFP, F12, ERCC6, EVA1C, REG1A, IGIP, ENTPD5, DYRK2, LGI2, TLE6, KCNS1, CD8B, RAD54B, SLC41A1, PRELID3B, SPAG1

Decreased expression (219):
GDPD1, LRCH2, ACTG2, SERP2, RBM22, RPLP0, GALNTL5, RTL8C, DNASE1L1, DMRTA1, CARMIL3, SLC35G1, DUSP3, RASSF7, CNGB3, CTXN3, CBLN2, DOK5, ELMOD1, PITX1, ADAM32, COX6B2, SNRNP40, ACVR2B, PGS1,
RIPK1, SLC43A1, MYH2, LMLN, NEGR1, METAP1, HAO2, GIPR, SLC22A5, MED10, SPACA4, MOS, MATR3, GLOD4, MIB2, RAB19, TMEM154, PSD2, PLEKHM2, SULT1E1, ACTA1, SPI1, CEP120, CRYGN, HYCC2,
GOLGA4, DDX20, AMZ2, NCAN, DNA2, TBC1D10B, SLC46A2, LMTK3, PPP4R2, KNSTRN, RIMS4, PSMD2, MECOM, PAQR8, ZSCAN5B, BET1L, IQGAP3, CAP1, ELAPOR2, DAAM2, SNCG, CDK16, NKX2-1, UVRAG, CIDEA,
TPRG1, TGM6, CNMD, CST11, TM4SF20, FAM81B, HTRA4, ASCC2, ATP1B4, REEP6, KCNH5, FBLN2, MAP2K5, RAB8B, GGA1, TMPRSS5, YIPF2, ANKRD31, EHMT1, TARS2, FHIP2B, CNNM3, LTK, PCBP4, TRMT2B,
LRRC58, TMEM200C, IL11, CRYGS, TAGLN3, TTC7B, WNT3, SLC22A3, AMER2, CRH, FBXO17, NIPAL3, LMO1, SNED1, SRP9, LCN9, MFSD2A, NNMT, SYNE4, TET3, SLC2A8, MYH1, FYCO1, RASGEF1C, HTRA2,
KDR, CLEC3B, ABRA, WDR73, GTF2E2, UCKL1, RABIF, KIN, TSNAXIP1, ISOC1, RLBP1, SAMD5, NEUROD6, HSPBP1, DYDC1, OR4C3, PADI2, PSMA8, NXN, TMEM126A, RXYLT1, RAPSN, ANKUB1, MRPS22, PRTN3,
BCOR, SAA1, LHX5, TMOD4, CYP2B6, HHIP, ACOT11, EN1, BECN1, MATCAP2, SFT2D1, SIGLEC8, ABCA4, CAND2, COL25A1, SNTG2, DENND3, POLI, USP4, DNM1, FGF19, DPY19L2, KCNE2, PLA2G4F, PTDSS2,
RPS27L, NUFIP1, MYL10, MKX, ADAMTS20, MRFAP1, CALHM4, ORMDL2, GLCCI1, DUSP12, SPATA3, ATP1A1, TMEM106B, FBXO42, CNTN6, GFRA4, TMPRSS13, UBQLNL, ZNF706, IL4R, MRAP, CCDC73, TNNC2, ZNF205, NDUFA3,
TSPO, TSPAN31, TULP2, SERPINE2, CALCR, GUK1, ASB14, CYP26A1, ILDR1, TOMM40, CAPZA2, SSR4, HNRNPH2, ZNF780A, FMO3, GJB6, GDPD3, RNASE2, MRGPRX2

Set: TRIM24_Deficiency_GDS3087_609_mouse_Hepatocellular carcinoma (HCC) tumors
Study: GDS3087
Link: http://www.ncbi.nlm.nih.gov/geo/query/acc.cgi?acc=GDS3087
